Set: Differentially Expressed Genes In Hypothalamus/Thalamus Of HD Q175 Mice PMID26900923
Species: Homo sapiens
Database: Enrichr library HDSigDB Human 2021
Study: PMID:26900923
Set type: gene signatures collected for Huntington's disease research
Resource: https://www.hdinhd.org/

Genes (396):
AASS, ABHD1, ABHD12B, ABHD3, ACAD11, ACAT2, ACER2, ACSL3, ACSL6, ACSS2, ACTL10, ACY3, ADAMTSL5, ADARB1, ADCK5, ADRA1D, ADRB1, AGTR1, AHCYL1, AIFM3, AK4, AK4P3, AKAIN1, ALDH1A1, ALDOC,
AMZ1, ANAPC5, ANGPT1, ANKRD29, ANKRD6, ANO1, APPL2, AQP4, ARC, ARFGAP3, ARHGAP29, ARHGAP36, ARHGAP6, ARPC1B, ARRDC3, ARSG, ASCL4, ASPA, ASPNAT, ATP1A2, ATP1B2, ATP2A3, ATP8B1, BAALC, BHLHE40,
BHLHE41, BIN1, BRS3, BRSK1, BTBD16, BUB1B, CA2, CALCR, CAMK1G, CASQ2, CAT, CCDC148, CCDC152, CCP110, CD200, CD300E, CD82, CDC42EP2, CDC7, CDCA7L, CDK16, CDK19, CDKN1C, CELF6, CERK,
CFAP410, CHDH, CHI3L1, CHODL, CLCA4, CLDN11, CLDN14, CNGA3, COL5A2, COL9A2, CORO2B, CPE, CPLX1, CPNE4, CPNE9, CRIP2, CSRP1, CYP4F11, CYP4F12, CYP4F2, CYP4F3, CYTIP, DAPK2, DCAF12L1, DCAF12L2,
DCDC2, DESI1, DHCR7, DLL4, DMP1, DPF1, DRC1, DUSP1, DUSP7, DYNC1I2, E2F1, E2F2, ECEL1, EFHD1, EFNA5, EFS, EIF5A2, ELMO1, EPHA8, ERBB3, ERBIN, ERG, ESRRB, ESRRG, ETNPPL,
FA2H, FADS1, FADS2, FAM107B, FAM163A, FAM53B, FBXW12, FERMT2, FGF9, FGFR2, FHDC1, FLNC, FLOT2, FLT3, FMO1, FNBP1, FRMD8, FRMD8P1, FSTL1, FTH1, FUZ, FZD10, FZD10-AS1, FZD6, GAB1,
GABBR1, GAL, GALNT10, GALNT11, GATM, GHITM, GIMAP6, GJA1, GJC3, GLRA2, GLUL, GNA12, GPAT2, GPC4, GPR37, GPRC5B, GRIN2C, GRK4, GRM3, H2BC10, H2BC21, H2BC4, H2BC5, H2BC6, H2BC7,
H2BC8, HAPLN2, HAPLN4, HCRTR2, HHATL, HS3ST1, HSD11B1, IGSF9B, IL1RAP, IL33, INPP5J, INSIG1, IRS4, IRX1, ITGA7, ITGAD, JPT2, KASH5, KCNA1, KCNAB2, KCNAB3, KCNC3, KCNE4, KCNG4, KCNIP3,
KCNJ10, KCNK13, KCNK2, KCNN1, KCTD3, KIAA0930, KIF13B, KIF1C, KLK6, KRT15, LAD1, LGI4, LHFPL3, LITAF, LRIG1, LRRTM3, LSP1, LY6G6F, LYNX1, LYNX1-SLURP2, MAGEL2, MAL, MAP6D1, MARCKSL1, MATN2,
MBP, MCAM, MCM6, MEI4, MME, MOBP, MPP7, MYH6, MYOC, MYORG, NATD1, NCS1, NDRG1, NDRG2, NEAT1, NECAB3, NECTIN4, NEFH, NEFM, NMUR2, NPHP1, NPR1, NPR3, NPY1R, NPY2R,
NPY5R, NRIP3, OGDHL, OPRK1, OSBPL1A, OXTR, P2RX5, P4HA3, PACS2, PADI1, PADI2, PARP12, PCDH8, PCP4, PCP4L1, PDE8A, PDLIM2, PECAM1, PEX5L, PHLPP1, PIGA, PIP4K2A, PITPNA, PITPNC1, PKD2L1,
PLA2G7, PLAGL1, PLCL1, PLEKHD1, PLEKHH1, PLLP, PLP1, PLPP2, PLPP3, PLS1, PLSCR1, PMP22, PPL, PPP1R16B, PROSER3, PRR18, PYGM, QDPR, QKI, RAB26, RAB37, RADX, RAG1, RASGRP3, RASSF2,
RCBTB1, REC8, RETSAT, RFTN1, RGS6, RHOG, RIMKLA, RNF145, RSRC1, RXRG, S100A9, S1PR1, SACK1D, SCD, SCN4B, SCRT1, SEMA3F, SEMA7A, SEPTIN7, SERPINA3, SERPINB1, SERPIND1, SFXN5, SHANK3, SHISA8,
SHTN1, SIN3B, SLAIN1, SLC16A1, SLC20A1, SLC24A2, SLC34A3, SLC35E2A, SLC35E2B, SLC38A2, SLC38A8, SLC45A3, SLC6A11, SLC6A8, SLC6A9, SLC7A3, SMAD7, SMARCA1, SMOC1, SMPX, SNAP25, SOX8, SPARCL1, SPX, SSTR1,
SSTR5, ST6GALNAC3, SULF1, SYT6, SYT9, TAFA3, TCERG1L, TEKT2, TF, TFPI2, TMBIM1, TMC3, TMC6, TMC7, TMEM150A, TMEM25, TMEM63A, TMOD1, TNFAIP2, TNFAIP6, TNFRSF13C, TNNT1, TPM2, TPRKB, TRIM36,
TRIM59, TRPC7, TSPAN11, TSPAN2, TSPAN9, TTYH1, TTYH2, TYRO3, UGT8, UNC5B, VAMP1, VAT1, VAV2, VAV3, VEGFA, VWA1, VWA5A, YPEL2, ZFP57, ZNF385A, ZNF488
